Organism: Homo sapiens
Source: Harmonizome dataset LINCS L1000 CMAP Signatures of Differentially Expressed Genes for Small Molecules
Set type: small molecule perturbation
Association: gene-small molecule associations by differential expression of gene following small molecule perturbation
Measurement: gene expression by L1000 assay

Increased expression (226):
1060P11.3 ABCG2 ADAMTS1 ADIRF ADM ADRB2 AKAP12 ALDOC ARC ARID4B ARID5B ARIH1 ATF3 ATF4 AXIN1 BAG3 BAMBI BCHE BHLHE40 BIK BLNK BNIP3 BNIP3L BRD2 BTG1
BTG2 CBX4 CCN1 CCNL1 CD55 CD9 CDK5R1 CDKN1A CDKN1C CEBPA CHD1 CHST11 CITED2 CKB CKS2 CLU COL6A2 CSRP1 CTH CX3CR1 CXCL8 DDIT3 DDIT4 DLC1 DLGAP4
DLK1 DLX2 DNAJB1 DNAJB4 DNAJB9 DNAJC6 DOK5 DUSP1 DUSP5 DYRK3 EFHD1 EFNA1 EFNB2 EGR1 EGR2 EGR3 EIF5 ELOVL5 EMP1 ETS1 EZH2 EZR FAM53C FASN FEM1C
FERMT2 FHL2 FOS FOSB GADD45A GADD45B GALNT3 GATA2 GEM GLA GLRX H2BC12 HBEGF HERPUD1 HEY1 HLA-E HMGCS1 HMOX1 HSPA2 HSPA4L HSPA6 HSPB8 HSPH1 ICAM1 ID2
IER2 IER5 IFRD1 IL11 IL6 INSIG1 IRF1 JUN JUNB JUND KCTD5 KDM3A KDM5B KDM6B KDM7A KLF10 KLF2 KLF4 KLHL21 KLHL24 KRT14 KRT19 KRT23 LBH LCN2
LDLR LEF1 LIF LXN MAFB MAFF MAP1LC3B MAP4K4 MAPKAPK2 MARCHF3 MCL1 ME1 MIR22HG MKNK2 MMP1 MMP10 MMP9 MSX1 MT1M MTSS1 NCOA3 NDRG1 NDRG4 NEFM NFAT5
NFATC1 NOTCH1 NR4A1 NR4A2 NR4A3 NUP58 ODC1 OSER1 PCDH9 PDGFA PDZD2 PEG3 PELI1 PFKFB3 PHLDA2 PIK3R3 PLAUR PMAIP1 PNP PPP1R15A PRF1 PRKCA PTGDS PTN PTPRE
RAB11FIP1 RGS16 RGS2 RHOB RND1 RNF103 RNMT RUBCNL S100A10 S100A11 SAT1 SCD SELE SERPINA3 SERPINB1 SERPINE1 SERTAD2 SLC2A3 SMOX SOCS3 SOD2 SOX4 SPAG9 SPON2 SPP1
SPRED2 SPRY4 STAR STC1 STK10 TFPI THBD THBS4 TMSB15A TNFAIP3 TNFRSF12A TRIB1 TSC22D1 TUBB2A TUFT1 TXNL4B UAP1 UGCG UGDH XBP1 YES1 YPEL5 ZBTB10 ZFAND5 ZFP36
ZFP36L1

Decreased expression (101):
ABHD10, AGTR1, AIMP2, AKR1B1, AP1G2, AP3M2, APEX1, ARMC1, AURKA, B3GNT1, BOP1, C2CD5, CAV1, CCNA2, CCNF, CDC42EP3, CDCA4, CDKN1B, COL3A1, CPE, CSRP2, CYC1, DCT, DDB2, DNAJA3,
DPAGT1, DYNLT3, EFEMP1, EFR3A, EI24, ERLIN2, EXOSC4, FBLN1, FEN1, FOXM1, GINS1, GLOD4, GNAS, GPD1L, GPSM2, GSTP1, HMGA2, ICMT, IMPDH2, IRS1, KANK1, KCNMA1, KIF18B, KIF20A, LGALS3BP,
LONP1, LRRC47, LY6E, LYPLA1, METTL17, METTL3, MFAP4, MRPL15, MRPL17, MRPL34, MRPS28, MX2, NAV2, NBN, NPY, NUDCD3, NUP62, OXLD1, PARP2, PLK1, POGLUT1, PON2, PRSS23, RAD51C, RNF128,
RPP38, RPS6KA1, RRAGA, RRP1B, RRP8, RRS1, SERPINE2, SFRP1, SLC25A46, SPARC, SRPX, STUB1, TACC3, TCEA1, TIMM22, TIMM9, TMEM223, TMF1, TMT1A, TNS3, TOP2A, TRAPPC3, UMPS, ZDHHC13, ZMYM3,
ZNF706

Set: BRD-K92317137_-666_A375_6.0_h_10.0_um
